Organism: Homo sapiens
Source: Enrichr library LINCS L1000 Chem Pert
Set type: genes differentially expressed after treatment with a drug or compound
Resource: https://clue.io/

Up-regulated or higher (81):
- ABCD3 (ATP binding cassette subfamily D member 3)
- ABI2 (abl interactor 2)
- ACAA2 (acetyl-CoA acyltransferase 2)
- ACTG1 (actin gamma 1)
- ADAM17 (ADAM metallopeptidase domain 17)
- ADRA2A (adrenoceptor alpha 2A)
- ADRA2B (adrenoceptor alpha 2B)
- ADRB3 (adrenoceptor beta 3)
- AGA (aspartylglucosaminidase)
- AKAP13 (A-kinase anchoring protein 13)
- AKT3 (AKT serine/threonine kinase 3)
- AMT (aminomethyltransferase)
- AMZ2 (archaelysin family metallopeptidase 2)
- ANXA2P1 (annexin A2 pseudogene 1)
- ANXA2P2 (annexin A2 pseudogene 2)
- AP1M2 (adaptor related protein complex 1 subunit mu 2)
- APBA1 (amyloid beta precursor protein binding family A member 1)
- APOOL (apolipoprotein O like)
- ARFIP1 (ARF interacting protein 1)
- ARID4B (AT-rich interaction domain 4B)
- ARID5B (AT-rich interaction domain 5B)
- ARPC2 (actin related protein 2/3 complex subunit 2)
- ATF7IP (activating transcription factor 7 interacting protein)
- ATP2B1 (ATPase plasma membrane Ca2+ transporting 1)
- ATP6V0E1 (ATPase H+ transporting V0 subunit e1)
- ATXN10 (ataxin 10)
- AURKA (aurora kinase A)
- B4GALT7 (beta-1,4-galactosyltransferase 7)
- B9D2 (B9 domain containing 2)
- BCAP29 (B cell receptor associated protein 29)
- BFAR (bifunctional apoptosis regulator)
- BTBD2 (BTB domain containing 2)
- BTF3P11 (basic transcription factor 3 pseudogene 11)
- BUB1 (BUB1 mitotic checkpoint serine/threonine kinase)
- C11orf71 (chromosome 11 open reading frame 71)
- CADM4 (cell adhesion molecule 4)
- CASP6 (caspase 6)
- CCDC25 (coiled-coil domain containing 25)
- CCHCR1 (coiled-coil alpha-helical rod protein 1)
- CCL19 (C-C motif chemokine ligand 19)
- CCNB2 (cyclin B2)
- CD58 (CD58 molecule)
- CDH2 (cadherin 2)
- CDK13 (cyclin dependent kinase 13)
- CEP85 (centrosomal protein 85)
- COPZ1 (coat protein complex I subunit zeta 1)
- CREB3L1 (cAMP responsive element binding protein 3 like 1)
- CREBBP (CREB binding lysine acetyltransferase)
- CUL5 (cullin 5)
- CYP2J2 (cytochrome P450 family 2 subfamily J member 2)
- CYTH1 (cytohesin 1)
- DCAF6 (DDB1 and CUL4 associated factor 6)
- DNAI2 (dynein axonemal intermediate chain 2)
- DNASE2 (deoxyribonuclease 2, lysosomal)
- DPH2 (diphthamide biosynthesis 2)
- DPT (dermatopontin)
- DRD1 (dopamine receptor D1)
- DYRK1B (dual specificity tyrosine phosphorylation regulated kinase 1B)
- EDEM1 (ER degradation enhancing alpha-mannosidase like protein 1)
- FBXO9 (F-box protein 9)
- FLT1 (fms related receptor tyrosine kinase 1)
- GBE1 (1,4-alpha-glucan branching enzyme 1)
- GLP2R (glucagon like peptide 2 receptor)
- GPATCH8 (G-patch domain containing 8)
- IDH2 (isocitrate dehydrogenase (NADP(+)) 2)
- LAP3 (leucine aminopeptidase 3)
- LGI1 (leucine rich glioma inactivated 1)
- NOL3 (nucleolar protein 3)
- PGM5 (phosphoglucomutase 5)
- PPFIBP2 (PPFIB scaffold protein 2)
- PRCP (prolylcarboxypeptidase)
- RASGRF1 (Ras protein specific guanine nucleotide releasing factor 1)
- RRN3 (RNA polymerase I transcription factor RRN3)
- SLC5A6 (solute carrier family 5 member 6)
- SMYD3 (SET and MYND domain containing 3)
- TATDN2 (TatD DNase domain containing 2)
- TIPARP (TCDD inducible poly(ADP-ribose) polymerase)
- TRIM13 (tripartite motif containing 13)
- USP14 (ubiquitin specific peptidase 14)
- ZNF813 (zinc finger protein 813)
- ZNF816 (zinc finger protein 816)

Down-regulated or lower (64):
ABCA5, ABCA6, ABHD6, AGPAT3, AGPAT4, AKT1, ANAPC5, ANK1, AQP1, ARHGAP35, ASPHD1, ATP2A3, ATXN7L1, BET1, BRD3OS, BTBD7, BTN2A2, CALY, CARMIL1, CDKN2D, CFLAR, CHKB, CLINT1, COX7A2, COX7B,
CTRB2, CYP3A43, DBH, DMAC2, DPF2, EPHB2, FAM149A, FOXG1, GABRP, GAPDH, GAS2, GNPDA1, GPRASP3, GYG2, HSPH1, HUS1, IDUA, ISOC1, KRIT1, KRT31, LINC00339, LLPH, LSM14A, MELK, MPP3,
MVB12B, NOS3, NPC1, NPY4R, PCLAF, PLSCR1, PPP2R5D, PROS1, PRPF18, SH3BP5, SNHG20, TALDO1, TSPAN4, ULK2

Gene list: CPC011 A549 24H-halometasone-10.0
